UBE4B
Homo sapiens, CM4AI KOLF21J CRISPRi Gene Perturbation Atlas, Harmonizome

Up-regulated genes (245):
ABCG2, ACADL, ACSL5, ADAM11, ADAM21, ADAMTS18, ADCY7, ADGRG1, ADRB2, AGK, AGR3, AGT, AK4, AK8, ALG10B, ALG2, ANAPC1, ANGPTL4, ANGPTL8, ANKAR, ANKRD63, APBA3, APOBEC2, ARHGAP9, ASS1,
ATOH8, ATP10B, B3GALNT1, B3GNT4, BANK1, BAZ1B, BCDIN3D, BHMT, BTBD17, BTBD19, BTN1A1, C19orf85, C5AR2, CADM3, CAGE1, CAMK2G, CBX6, CCN3, CD19, CD200R1L, CD226, CD248, CD300A, CDH15, CEP19,
CFAP52, CFAP54, CFAP99, CHP2, CIMAP1D, CLEC16A, CLIC2, CLIC5, CLRN1, CNTD1, COXFA4L3, CPHXL, CPT1C, CPZ, CSPG4, CX3CL1, CYGB, CYP2J2, DDB2, DES, DIABLO, DNAAF8, DNAH1, DNAJC18, DRC12,
ELAPOR2, ELAVL4, ELFN1, F2, FAM234B, FANCD2OS, FBXO31, FBXO48, FGF20, FKBP6, FLI1, FOXD1, FPGT, FUOM, FZD6, GABRA4, GHDC, GLIPR1, GNG12, GPAT3, GPR158, GPR183, GPRC6A, H2BC1, HAMP,
HAPSTR2, HEPH, HIGD1B, ICAM2, IDUA, IFI16, IFI6, IFT70A, IKBIP, IMPG1, IPCEF1, KCNA2, KCNH4, KCNN4, KDM6B, KYNU, LAIR1, LARS1, LDHD, LECT2, LIN37, LMX1A, LOC124904542, LPIN3, LRRC61,
LYSMD1, MATCAP2, MFAP4, MFSD6L, MMP19, MMP21, MORN5, MYBPC1, NALCN, NCR3LG1, NECAB2, NECTIN2, NOBOX, NOP56, NR6A1, NT5DC4, OAF, OLA1, OTOF, OTOGL, PARVG, PCDHB13, PCDHGA12, PCP4L1, PCSK4,
PHF20, PIM2, PIRT, PLA2G5, PLK5, POF1B, POLR1E, POLR2J2, PPP1CA, PPP1R14D, PRDM7, PRELP, PRODH, PRPH2, PRR4, PSKH2, PSTPIP1, PTDSS1, RAB26, RAD21L1, RIN1, RNF182, ROBO1, RUNX3, RYR1,
S1PR1, S1PR5, SBK2, SBSPON, SCRT2, SEL1L2, SERTAD1, SERTM1, SFRP2, SHOC1, SLC2A7, SLC37A2, SLC37A3, SLC67A1, SLC6A13, SLCO1C1, SLX4, SNPH, SOX21, SPATA9, SPHKAP, SPINK1, SRPRA, SSUH2, ST8SIA6,
STAC2, SULF1, SYCP2, TAS2R31, TBC1D28, TCTN3, TDRD6, TEDDM1, TEP1, TEX19, TFAP4, TGFB3, TMEM255A, TMPRSS11F, TMPRSS3, TNFRSF11B, TNS4, TP53TG5, TRIM15, TRIM32, TSNAXIP1, TSPAN10, TSPAN16, TSPAN31, TUBA4B,
UBE2D2, UPK2, USB1, USP2, VCX3A, VPS33B, VPS41, XKR3, ZC3H11B, ZCCHC12, ZCCHC8, ZNF365, ZNF491, ZNF527, ZNF541, ZNF568, ZNF582, ZNF774, ZNF783, ZNF843
